CPC005 VCAP 24H-estrone-10.0
Homo sapiens, Enrichr library LINCS L1000 Chem Pert

Set type: genes differentially expressed after treatment with a drug or compound
Resource: https://clue.io/

Up-regulated or higher (13):
- PLXDC1 (plexin domain containing 1)
- MBNL1 (muscleblind like splicing regulator 1)
- AFF3 (ALF transcription elongation factor 3)
- ME2 (malic enzyme 2)
- AKR1C3 (aldo-keto reductase family 1 member C3)
- OPLAH (5-oxoprolinase, ATP-hydrolysing)
- PLS1 (plastin 1)
- APOE (apolipoprotein E)
- CCDC144A (coiled-coil domain containing 144A)
- CD84 (CD84 molecule)
- ATP2B2 (ATPase plasma membrane Ca2+ transporting 2)
- ZXDB (zinc finger X-linked duplicated B)
- CRB1 (crumbs cell polarity complex component 1)

Down-regulated or lower (16):
AK2 AKR1C1 ARHGAP35 BEX4 BRCA2 CALU DPT DTX2 HNRNPH3 KCNA2 KCNJ12 LHX1 NRG1 PPIA PTPRO RBFOX1
